Gene list: CRCGN015_MCF10A.WT.HP_24H:M03
Species: Homo sapiens
Database: Harmonizome dataset Carcinogenome Chemical Perturbation Carcinogenicity Signatures
Description: nitromethane 11.09 um perturbation at 24 h in MCF10A.WT.HP (Carcinogenome)
Set type: small molecule perturbation
Association: gene-small molecule perturbation associations by differential expression of gene following small molecule perturbation
Measurement: gene expression by L1000 assay

Increased expression (18):
SPAG4, TGFB3, E2F2, MNAT1, SYNGAP1, CDK19, WIF1, CENPE, FYN, GET1, HMGN1, CHEK2, RPP38, RNF139, EIF2B1, PTER, CFAP298, PRB2

Decreased expression (36):
- STXBP2 (syntaxin binding protein 2)
- HMG20B (high mobility group 20B)
- TKT (transketolase)
- BPHL (biphenyl hydrolase like)
- GDF15 (growth differentiation factor 15)
- TIMM9 (translocase of inner mitochondrial membrane 9)
- FOS (Fos proto-oncogene, AP-1 transcription factor subunit)
- RPIA (ribose 5-phosphate isomerase A)
- COG2 (component of oligomeric golgi complex 2)
- MRPS2 (mitochondrial ribosomal protein S2)
- CANT1 (calcium activated nucleotidase 1)
- REXO4 (RNA exonuclease 4)
- RBM34 (RNA binding motif protein 34)
- PIP5K1B (phosphatidylinositol-4-phosphate 5-kinase type 1 beta)
- SCYL3 (SCY1 like pseudokinase 3)
- SLC7A7 (solute carrier family 7 member 7)
- ATP11B (ATPase phospholipid transporting 11B (putative))
- ERC2 (ELKS/RAB6-interacting/CAST family member 2)
- TSC1 (TSC complex subunit 1)
- PPP1R26 (protein phosphatase 1 regulatory subunit 26)
- CDC42EP3 (CDC42 effector protein 3)
- PAEP (progestagen associated endometrial protein)
- RTCA (RNA 3'-terminal phosphate cyclase)
- SEC16A (SEC16 homolog A, endoplasmic reticulum export factor)
- CLPP (caseinolytic mitochondrial matrix peptidase proteolytic subunit)
- ATP5F1D (ATP synthase F1 subunit delta)
- RHBDF2 (rhomboid 5 homolog 2)
- NUAK2 (NUAK family kinase 2)
- NQO2 (N-ribosyldihydronicotinamide:quinone dehydrogenase 2)
- PDZK1IP1 (PDZK1 interacting protein 1)
- MDH2 (malate dehydrogenase 2)
- GALT (galactose-1-phosphate uridylyltransferase)
- CEMIP (cell migration inducing hyaluronidase 1)
- TMEM214 (transmembrane protein 214)
- CACNA2D2 (calcium voltage-gated channel auxiliary subunit alpha2delta 2)
- PRRC2B (proline rich coiled-coil 2B)
